Gene set: A549 IOX2 1ΜM 24H
Species: Homo sapiens
Database: Enrichr library Sciplex Drug Perturbation Signatures 2025
Set type: genes differentially expressed after treatment with a drug or compound
Resource: https://jaspar.elixir.no/

Up-regulated or higher (500):
ZNF75A, B4GALT5, PDXK, BIRC5, MAP2K4, BLM, RFC3, DCAF6, LONP1, UBE2L3, RDX, SSRP1, MGST1, IDE, RRP7A, ABCG2, P4HB, TRIM37, PSMA4, CEP350, YIPF5, TGFBI, PRKD1, DSCAML1, LONP2,
ANKLE2, SCD, RPL7, PUM3, TNKS, MKI67, PSMD1, POLK, RPL12, DMPK, SPTBN1, OXSR1, POU2F1, XPO6, ABCC1, CEBPZOS, LDLRAD3, GTPBP10, OTUD7B, PDIA6, CDIN1, CD2AP, YBX3, NUDT19, TNFRSF1A,
EIF2AK3, YBX1, FTH1, CASTOR2, NHS, FLNB, LURAP1L, CEACAM6, DDX56, PROC, RAB10, COL5A2, TMX1, STIL, NCAPD2, THADA, DIDO1, MDN1, EMC10, LATS1, ITGB1, RPS29, ZFC3H1, SLC30A7, PM20D1,
SFT2D2, NADK, RSL1D1, MXD4, GPRIN3, COX8A, DNAJC5, TLK2, GLG1, DCAF1, MAP4K3, RPL19, CEP83, PABPC1, HACD3, BSG, PRR11, KRT8, CHD4, KRT7, PPP1R12A, UPF2, NCOR1, AURKB, CALR,
RPS17, RPL15, RPLP1, ABRAXAS2, MAP3K2, GLO1, RNF213, EEF2, TMPO, SETD5, EP400, PPHLN1, PFN1, CDC123, SREBF1, APLP2, UBE2G1, RHOBTB1, COL18A1, EYA4, TNKS2, TMEM43, AKR1C2, PDS5B, TMSB10,
DSG2, PHF14, CAPNS1, RAB3GAP2, TUBB, SLC1A5, DUSP4, ABHD18, MUC5AC, PTMA, GSTP1, NFYC, HSPD1, ITGA6, PPIB, PIP4K2A, NR2C2, DNAJC7, TUBB4B, EXT1, PRPF3, FANCC, CALU, FAF1, ANKRD27,
DPP8, SCO1, ANXA2, PPM1B, CYB5R3, SCAPER, DENND1A, NOP56, SLC41A2, BAZ1A, EIF5AL1, R3HDM1, RBBP7, PSME4, RREB1, LTBR, VIM, PISD, BZW2, SLC7A5, CHN1, SUZ12, PTPRJ, CHD7, BUB1,
SYNCRIP, LDHA, RPLP0, PNKD, KRT18, ZFHX3, APRT, PCYOX1, ALDH3A2, TAPBP, ATP5MC3, CEP89, SEZ6L2, TNIK, CFH, UGGT1, REEP3, ANLN, SLC35D4, EEF2K, ADIPOR2, AUTS2, ABL1, CRIM1, ARRB1,
ABCC2, ST3GAL5, UBN2, EEF1A1, DOCK10, PHB1, MAP7D3, NR6A1, MAP3K20, KTN1, DCTN1, DSPP, GCLM, AKR1B10, CLU, DPY19L1, APMAP, EREG, NRIP1, YWHAE, ARHGEF12, PRELID1, TLK1, CKAP5, PRC1,
DCBLD2, PPP1R10, YY1AP1, NDUFA2, PCM1, INVS, AREL1, CORO1C, CACNA2D1, NSD1, RPL37A, LBR, MAP4, ZNF248, KIF4A, ZNF292, FLNA, TYW1B, IQGAP1, RPL3, ITGA3, DCBLD1, IGF1R, SH3RF1, UGDH,
HSPH1, MAP3K5, ZFP36L1, ZFP64, PCSK7, NQO1, JUP, WDR76, WWTR1, XIAP, ECT2, RRM2, CENPF, S100A4, CORIN, CALM1, ATP2A2, PAFAH1B2, CHCHD3, PRPSAP1, USP34, FOSL1, DNPEP, RRBP1, SELENOI,
HSPA5, CENPP, S100A10, PLEKHA5, THAP12, VCL, TLN1, CREB1, SAE1, HNF1A, IGSF1, IGFBP3, GTSE1, DKK1, IL10RB, GABRB3, VPS72, EEPD1, KLHL22, ACSL3, PSMD8, BRI3BP, DYNC1LI1, GNPDA1, FBL,
PRRC2C, USP8, KIF18A, DHRS3, RESF1, NFIA, RPL31, DHCR24, EMC4, TPX2, PKM, FAM120C, FLII, FARP1, LRP8, NRP1, THOC2, EML4, STRBP, SHC1, AURKA, PRKDC, PRKRIP1, ASF1B, MIA3,
ATP2B1, WDR12, TMEM164, IGFBP4, MED13L, CDC42EP4, PYGL, HUWE1, SOAT1, KIAA1958, SLC12A2, CXADR, MRTFB, FAM193B, DNAJC1, AARS1, CHD8, BCOR, SERPINA2, NRF1, ATG10, DNM2, SLC23A1, SCYL2, CHST11,
GCLC, NAT10, CLIC1, MYADM, KCMF1, IGSF3, SLC4A2, RBBP4, ZNF546, ACBD6, G2E3, DDOST, ZNF43, TIMM23, MYO10, MCFD2, RAI14, MYL6, ARID4A, LMNB1, SCRN1, ASPM, ABHD2, ZDHHC20, COL4A5,
NEBL, CCT5, NAV1, HECW1, SLC7A11, LRIF1, MORC4, TMEM245, ASTN2, ASCC3, PTGES2, CD151, C5, PDLIM5, DDX11, SEC11A, CNIH1, STAT5B, LRP10, DNAJC21, PGRMC2, MPRIP, ADGRL2, MAGT1, PUM2,
TRIP12, MYH9, IGF2BP1, U2AF2, AHCYL1, TSEN2, EYA3, KNL1, MLEC, SFTPA2, AKR1C1, BAZ2B, CCDC47, SERP1, KCTD1, EIF4G2, DNMT1, METTL15, ARIH1, CALM2, AAK1, MED27, BRAF, FN1, MICAL3,
PHKB, MCMBP, PHF20L1, AGO2, SPTAN1, GPC6, RPN2, KAT6A, S100A6, PSD3, RNF168, PON3, WDR37, DDX24, SLC3A2, DESI2, PLEC, ZBTB38, TPR, NDUFV3, TAX1BP1, MAP7, PEMT, TAF3, TUT7,
MTDH, CCNI, FBXO17, ARL6IP1, HSP90AA1, AGR2, SMAD5, IQCJ-SCHIP1, CLDN2, RAN, ARPP19, GAPDH, PDE10A, MACROD1, RPS18, LOC112694756, CLASRP, SMG7, FTL, ARHGEF9, GPX2, RPLP2, BBX, NHP2, TMEM131,
PON2, GFPT1, KRT81, CHD3, SDC1, BAZ2A, ALCAM, REPS1, ZNF394, PDS5A, RPL13A, ZNRF3, CYP24A1, ARHGAP11B, HDAC4, UBA2, BUB1B, TXNRD1, CANX, CELF1, SRGAP2, SGPP1, KRT19, CEP192, NAA10

Down-regulated or lower (499):
ABCC3, ABCC4, ABHD12, ABL2, ACACA, ACAP2, ACBD3, ACTG1, ADAM17, ADAM9, ADD2, ADNP, AFF1, AGAP1, AGFG1, AGO3, AHNAK2, AKAP13, AKIRIN1, AKT3, ANAPC5, ANKRD17, ANKRD44, ANXA4, AP2B1,
APP, ARFGEF2, ARHGAP24, ARHGAP5, ARHGEF28, ARID1A, ARID1B, ARID2, ARID4B, ARMC9, ASAP1, ATAD2B, ATE1, ATP6V0A1, ATRX, ATXN2, AVL9, AVPI1, BABAM2, BCAS3, BCL7A, BLTP3B, BMERB1, BMPR1B, BPTF,
BRCA2, BRWD1, C1RL, CADM1, CADM2, CALD1, CAMK1D, CAMSAP2, CAPZA2, CAPZB, CCDC125, CCNY, CDC37, CDC42BPA, CDC42BPB, CDK13, CDK8, CDKAL1, CDR2, CEMIP, CEMIP2, CFLAR, CLINT1, CLIP1, CLIP2,
CLOCK, CLYBL, CMIP, CMTM8, CNKSR3, CNTN1, CNTNAP3, CNTNAP3B, COL27A1, CP, CPEB4, CPLX2, CRADD, CRK, CSNK2A2, CTCF, CTSD, CUX1, CYBA, CYP4F3, DAND5, DCAF10, DCAF12, DCAF7, DDX46,
DENR, DIP2B, DIS3L2, DLGAP3, DMXL1, DNAJB14, DNAJC11, DNM1, DOCK5, EDN1, EGLN1, EHBP1, EIF4G3, ENAH, EPB41L1, EPC1, EPS8, ETFA, ETNK1, EXD3, EXOC2, EXOG, EZR, FAM107B, FAM133B,
FAM222B, FARS2, FBXL2, FBXL20, FBXO11, FBXO22, FBXW7, FCHO2, FER, FGA, FHIT, FILIP1, FMN1, FOXK2, FUS, GALNT10, GALNT14, GALNT15, GAPVD1, GAREM1, GBE1, GIGYF2, GNB1, GNB5, GOLGA2,
GOLGA4, GOLPH3L, GPATCH1, GPATCH2L, GPATCH8, GPCPD1, GRAMD1B, GRID1, GRIN2B, GRIN2D, GTF3C2, HAVCR1, HDAC8, HDGFL3, HDLBP, HERC1, HIBADH, HIP1, HNRNPC, HSP90AB1, HSPA9, HSPG2, IARS1, IGF2BP3, IL18,
IMMP2L, IRAK2, IRS2, ITFG1, KANSL1, KCNT2, KCTD13, KCTD20, KDM3A, KDM3B, KDM6A, KIF13B, KIF14, KIFC3, KLF12, KLF13, KLHDC10, KLHL8, KMT5B, KPNB1, LAMA5, LAMB1, LARP4B, LDHB, LGR4,
LMBR1, LPGAT1, LPP, LRBA, LRMDA, LRRFIP2, LTBP1, LUC7L, MACROD2, MAGI2, MAP1B, MAP4K4, MAPK6, MAPK9, MAPKAP1, MARK3, MAST4, MBNL1, MBOAT7, MCU, MDM2, MED6, MEF2A, METTL16, MGA,
MGLL, MGRN1, MICU1, MKLN1, MLXIP, MON2, MPG, MPP3, MRRF, MSI2, MSRA, MTA3, MUC5B, MYCBP2, MYLK, MYO5A, MYO5C, MYOF, N4BP2L2, NBEA, NCOA1, NCOA2, NCOA3, NCOA6, NCOR2,
NEDD4L, NF1, NFAT5, NFE2L2, NINL, NLK, NOL10, NR3C1, NRG1, NSRP1, NUMB, NUP153, NUP43, NUP98, OPA3, OPHN1, OSBPL10, OSBPL8, OSBPL9, PA2G4, PALLD, PAN3, PAPPA, PAPSS2, PARD3,
PATJ, PAWR, PCCA, PCDH9, PCDHB16, PCGF5, PCMTD1, PCNX4, PDE3A, PDE7A, PDE8A, PGK1, PHC3, PHGDH, PHKA2, PHYKPL, PI4KB, PIAS1, PIBF1, PICALM, PIK3C2A, PIKFYVE, PLA2G4A, PLAUR, PLCB1,
PLCE1, PLD5, PLEKHA7, PLOD2, PMEPA1, PMM2, PNPT1, POC1B, POTEF, PPARG, PPFIA1, PPP1R13B, PRKCA, PRKCE, PRPF8, PTBP3, PTPN12, PTPN14, QSER1, R3HDM2, RAB1A, RAB3GAP1, RAD18, RANBP10, RAP1B,
RAP1GAP2, RAPH1, RARS1, RASAL2, RBFOX2, RBFOX3, RBM26, RBM5, RBPMS, RERE, RFX1, RHPN2, RIC8B, RIN2, RNASE1, RO60, RORA, RPL32, RPS15, RPS6KB1, RRN3, RSKR, RUFY1, SAMD4B, SCAF11,
SCAMP2, SEC31A, SEMA3A, SENP5, SENP6, SEPTIN6, SEPTIN9, SERINC5, SERPINB1, SERPINE1, SESTD1, SFXN5, SH3D19, SH3PXD2A, SHANK2, SHLD1, SIN3A, SIPA1L3, SKIL, SLC16A4, SLC20A1, SLC22A3, SLC25A43, SLC2A3, SLC30A5,
SLC30A6, SLC35B4, SLC35F3, SLC38A2, SLC39A14, SLC71A2, SLTM, SMARCAD1, SMYD3, SNAP25, SND1, SNTB2, SNW1, SNX6, SOS2, SPATA6L, SPATA7, SPATS2, SPIDR, SPRED2, SREBF2, SRGAP1, STAG2, STAT3, STXBP5,
STYXL1, SUCLG2, SUSD1, SYNJ2, SYT1, SYT13, TACC2, TAF1, TAF15, TAF2, TANC2, TANK, TASOR2, TBC1D15, TBC1D8, TBCK, TCF25, TCF7L2, TEAD1, TET3, TFDP2, TFPI, TGIF1, THRB, THSD4,
THSD7A, TIMM50, TJP1, TKT, TLE1, TLN2, TMCC1, TMEM135, TMEM184B, TMEM41B, TMOD3, TMTC2, TNFRSF10B, TNFRSF21, TNPO1, TNRC6A, TNRC6B, TNS3, TOGARAM1, TP53, TP53BP1, TP53BP2, TP63, TPM1, TRIM9,
TRPC1, TRPC4AP, TTC28, TTC3, TUT4, TYW1, UBAP1, UBAP2, UBE2E1, UBE2K, UBE2R2, UBR1, UBR3, UBR4, UPF3B, URI1, USP25, USP36, USP53, VMP1, VPS35L, VPS53, VPS54, VWA8, WDFY2,
WDFY3, WDPCP, WDR26, WDR45, WDR70, WWC1, WWOX, WWP1, YME1L1, YWHAB, YWHAZ, ZBTB20, ZC3H14, ZCCHC7, ZFR, ZMYM2, ZNF235, ZNF518A, ZNF532, ZNF644, ZNF655, ZNF704, ZNRF1, ZSWIM6
